Organism: Homo sapiens
Source: Harmonizome dataset LINCS L1000 CMAP Chemical Perturbation Consensus Signatures
Set type: small molecule perturbation
Association: gene-small molecule associations by differential expression of gene following small molecule perturbation
Measurement: gene expression by L1000 assay

Increased expression (244):
TSC22D3, HERPUD1, LDLR, CEBPB, SLC1A4, UPP1, DYRK3, SH3BP5, HYOU1, HSPA6, CEBPG, SPATA2L, HMGCS1, HSPA5, CHAC1, DNAJB9, IFRD1, PTPRE, HSPA13, SEL1L, HSP90B1, DDIT4, SPAG9, CD55, PLEKHM1,
SPSB1, TRIB1, TUFT1, ATF4, LPIN1, INSIG1, XBP1, CYP51A1, JUND, PPP1R15A, MSMO1, DHCR7, MKNK2, MEF2A, UGDH, BTG1, TIAM1, PLK3, KIAA0513, SREBF2, KLF4, CSGALNACT2, DUSP8, ASNS, HBEGF,
CHIC2, MNT, PELI1, IL36RN, MCL1, RUFY2, FICD, HSD17B7, PEG10, BAG3, NDRG1, HIVEP1, NUMB, RPS27, NFIL3, MAFF, CBX4, TRIB3, KDM6B, PDIA6, OSBPL2, SDF2L1, SMOX, RNMT, FDPS,
RADX, SLC8B1, SLC38A1, SLC39A14, HMGCR, SLC1A5, MAP1LC3B, MAFG, RGS2, LARP6, SQLE, PPARD, CHSY1, CDK2AP2, KLF6, WBP2, TSPYL2, EIF4EBP1, PER2, ZNF654, BACH1, EIF2AK3, PAPSS2, PELI2, RNF103,
RMND5A, TXNRD1, ARHGEF2, NAPA, DHCR24, CSF2, ADAM17, IDI1, NOL3, KATNB1, NDEL1, HBP1, BNIP3L, GARS1, JOSD1, AACS, SKAP2, CLCN6, SARS1, ULBP2, L1CAM, OAZ1, COL17A1, PDCD4, AKAP17A,
PDZD2, TNXB, CYP17A1, PFKFB3, CARS1, ATOSB, DNAJB1, NR4A3, ARID5B, CTH, NEDD9, HSPH1, RIMS3, PDGFB, MEF2D, GATA6, NRBF2, FCHO1, PRSS3, ATP6V0C, ZNF473, SLC19A2, IL1A, PSAT1, ATF3,
MLF1, LIN37, C2CD2L, EGR3, HPSE, FOSL2, TLE3, TAX1BP1, BAMBI, ELMO1, SYBU, SYNE2, LRRC8E, SPTLC2, EP300, NPC1, ATG2A, LSS, TPT1, FEM1C, TMED5, ITCH, MANF, RNF24, PER1,
PRNP, GAL3ST1, STC2, CRELD2, LRRFIP1, SLIT1, ALOXE3, NPTX2, OPN3, PNRC1, BCL10, FOXO4, CRAT, NUPR1, PDIA5, CDIPT, HPCAL1, HSPA4L, AP5Z1, DNAJB4, ARHGEF18, APOD, TUBA1A, PHLDA2, SERINC1,
SH2B3, ULK1, POPDC3, FBXW7, VGF, MT1HL1, RHBDF2, MRTFA, CYP27B1, SLC3A2, ADGRG1, DPYSL2, FDFT1, RPL30, BSDC1, RALA, INPP5K, YPEL5, ACSL3, ITIH5, KLK10, RPS6KA2, TMEM97, INHBE, ZFP36,
OGA, TAOK3, SH3BGRL3, MACO1, SLC7A5, SCD, NEFM, ADAP1, ZNF212, PSAP, ENDOU, TNFSF9, MAP3K3, ARMCX3, PNP, GAS7, HECA, RGCC, PDIA4

Decreased expression (169):
PSRC1, SPDL1, ANP32A, KIF18B, ZMYM4, SEPHS1, RBMX, MRPS27, AKAP5, GLMN, ALG8, AURKA, PART1, PRORP, DHX35, ICE2, LATS1, PAAF1, KPNA3, GTF3C2, UMPS, CDC7, TARBP2, GBP1, RTP4,
ERCC6L, KRT13, ZMYM3, CDCA3, BUB1, IL12B, TRIM13, JADE2, NIF3L1, POLD3, POLA2, POU4F2, MRPL22, GSTCD, NUP155, HOXA10, FASTKD1, PSMB5, LARS2, C3orf18, CCL4, MTMR2, TIMCC, BICRAL, TBL1Y,
PUS7L, KCND1, IFNG, PSTPIP2, THYN1, FADD, DDX23, ANAPC1, TFEC, RCC1L, ARHGAP11A, MRPL9, KEAP1, MSMB, PAXIP1, ATP7B, STATH, GEMIN6, PARP2, DCLRE1A, DEPDC1, BCKDHB, DNPH1, MAPRE1, MTPAP,
TGFBRAP1, THAP12, NOL11, RNF8, NSD1, KIF15, KBTBD4, SSB, UBE2C, CCNB1, UTP20, TRPC3, ANO2, TMCO6, DARS2, NCAPD3, MRPS14, MPHOSPH9, BTG2, VRK2, EXTL2, NDRG3, TRIAP1, ZNF174, PGAP2,
BRD3, NAGLU, APEX1, WIPF1, FMO3, KDM8, DNA2, TRPM2, KIT, TSKU, FASTKD2, ADRA1D, CD8A, DIMT1, ID1, ZBED5, ANKRD26, HMGN3, NBN, KDM3B, BMI1, ALDH1L1, LMNB2, TRIM14, TASOR,
PRKD3, RAD52, H2BC3, MCMBP, RYK, KIF20A, PHB2, NFU1, IL7, PTPRD, TROAP, CYTL1, SH2D4A, RNASEH2B, TIA1, STAU2, DOLK, BRD3OS, DDX47, HES1, COA3, TRAT1, COX16, CREBZF, INCENP,
MRPL11, CDKN2AIP, SUMO3, KCTD14, TTC27, PCBP4, CSTF1, GPR45, HNRNPD, TRMT1L, LPAR6, ZIC4, NUP160, METTL17, PDE3A, SALL2, TTC31, IFT81, CBFB

Set: BRD-K29503289
